# troglitazone rattus norvegicus gpl341 liver gds3850 chdir

Organism: Rattus norvegicus
Source: Enrichr library Drug Perturbations from GEO 2014
Set type: genes differentially expressed after treatment with a drug or compound
Resource: http://www.ncbi.nlm.nih.gov/geo/

Up-regulated or higher (106):
Crp Clu Cyb5a Hsp90ab1 Ehhadh Asl Cyp2a2 Cyp3a9 Rnase4 Hsd17b11 Gnmt Akr1c14 Insig1 Pabpc1 Mt2 Mt1a Cyp4a3 Ptp4a1 Rps5 Adh1c Ifi27 Mat1a C4b Amacr Decr2
Tmem176b Ctnnb1 Arf1 Ugt1a5 Hsd17b6 Acox1 BE097926 Cyp8b1 Retreg1 Uox Cpt1a Hsd11b1 Cyp7a1 Hsp90aa1 Itih3 Hpd Plg Gapdh Serpina3n Cps1 Cyp4a1 Hbb-bt Prodh1 Hspd1 Alas1
SLCO1A2 Fh Hmgcs1 Ass1 Azgp1 Hacl1 Cyp2e1 Ugt2b1 Got1 Por Sult1a1 Pgrmc1 Cyp2b2 Hbb-b1 Cyp1a2 Cyp27a1 Cyp51 Cyp3a2 Sds Esd Cfi Sord Cyp3a18 Ctsl Abcb11
Eef1a1l1 Serpina3l Rps2 Slc27a5 G6pc1 Pzp2 Cyp2d2 Slc10a1 Kng1 Sult2a6 Gstt3 Hspa8 Upb1 Zfp36l1 Fgb Oat Gpd1 Tat Sult1e1 Msmo1 Fmo3 Ces1d Igfbp1 Aldh1l1 Gda
Retsat Cyp3a23-3a1 Rpl37a-ps12 Cat Tm7sf2 Apoa5

Down-regulated or lower (123):
AA892765, AA945615, Acsl5, Afm, Ahsg, AI710284, Aldob, Ambp, Amy1, Amy2a3, Apoa1, Apoa2, Apoa4, Apoc1, Apoc3, Apom, Arg1, Atp5f1c, Atp5mc3, Atp5mg, Atp5pb, BE108670, Bhmt, BI278590, BI295739,
C1s, Ca3, Cd81, Cdo1, Cfb, Cox6c, Cox7b, Cp, Creg1, Ctsb, Cycs, Cyp2c11, Cyp2c22, Cyp2c6, Cyp2c7, Cyp4f1, Dbi, Ddt, F2, Fabp1, Fah, Fasn, Fn1, Fth1, Ftl1,
Gbe1, Gc, Gpx1, Gsta5, Gstz1, Hamp, Hao2, Hba-a2, Hp, Hpx, Hsd17b2, Ifi27l2a, Igf1, Insig2, Itm2b, Kynu, Lcat, Ldha, Lipc, LOC257642, LOC680367, Rup2l1, Rps2-ps42, Mbl2, Mgst1,
mt-Co1, mt-Co2, mt-Nd2, mt-Nd3, Mug1, Ndufa1, Ndufc1, Obp3, Orm1, P4hb, Pdia3, Pgk1, Pklr, Podn, Prdx1, Pygl, Rarres2, Rbp4, Rdh7, Rpl10, Rpl19, Rpl38, Rps17, Rup2, Selenop,
Serpina1, Serpina3c, Serpina3m, Serpina4, Serpina6, Serpinf1, Slco1b2, Sod1, St6gal1, Sult1b1, Tdo2, Tf, Thrsp, Tmsb4x, Tpi1, Tsc22d1, Ttr, Txn1, Ubd, Ugt2b, Ugt2b15, Uqcrb, Vkorc1

Study: GDS3850
